# Mat1a KO mouse GSE63027 sample 2911

Organism: Mus musculus
Source: Enrichr library Gene Perturbations from GEO
Set type: genes differentially expressed after knockdown, knockout, mutation or overexpression of the named gene
Resource: http://www.ncbi.nlm.nih.gov/geo/

Up-regulated or higher (350):
Lrg1, Mt1, Gipc2, Tmprss4, Niban2, Kcnt2, Asic5, Prtn3, B3galnt1, Dmac2l, 2200002D01Rik, Prg4, Uap1l1, Osgin2, Mat2a, Mfge8, Pls1, Mpeg1, Bex4, Piga, Snhg11, Rnf39, Gpat3, Ccng1, Dnase1l3,
Sertad1, Prelid2, Crym, Rhox5, Ntrk2, Heph, Fam241b, Socs3, Tekt5, Treh, Eid1, Cish, Orm3, Cfd, Elapor1, Serpine1, Pla2g7, Tnfaip3, Nhlrc1, Prxl2b, Tmprss2, Lonrf1, Xlr4c, 1810053B23Rik, 9330161A08RIK,
Serpina3n, Nrep, H2ac18, Aqp4, Tuft1, Sack1f, Stap1, Pdgfa, Cxcl10, BC023105, Wee1, Per1, Gm19619, Slc46a3, Rhbg, Coq10b, Tnfrsf22, A230058F20Rik, Nupr1, Rnase2a, Gdpd3, Scara5, Cyp2b9, Noct, Slc22a3,
Nrg4, Tmem237, Smim8, Tstd1, Ccne2, Abca3, Eeig1, Fhit, B3galt1, Per2, 9030419F21Rik, Dhtkd1, Phlda3, Pierce1, Rasgef1b, Themis, Calml4, Mmp15, Dcxr, Mtmr11, Fgfr1, Lum, Hexb, Neat1, Abcg5,
Smpd3, Nrp1, Anxa13, Arhgef26, Atp6v0d2, 4921524J17Rik, Saa2, Atp6v0e2, Asns, Gmppb, Tcim, Lrp11, Cidea, Mas1, Wipf3, Inhbe, H2-T13, Mfsd2a, Nqo1, Sult3a1, Lpl, Slc13a3, Ube2c, Lnx1, Igfbp3,
Acot9, Slc10a2, Ubiad1, Cyp4a12a, Tchhl1, Ccdc120, Hmgn2-ps1, Ly6d, Tmem87a, Slc2a5, Tpmt, Usp2, Ppp1r14a, Scd2, Slc6a16, H2-T7, Sult2a2, Wfs1, Apcs, Usp18, Spa17, Mmut, Mpzl2, Gm7367, Paip1,
Slc23a1, Orm2, Nat8, Ifi202b, Ppl, Mgst2, Chchd6, Ciart, Mogat1, Zfp53, Adat2, Nkiras1, Ripk4, Ier3, Exd1, Akr1b1, Slc20a1, Col4a5, Plk3, Pcp4l1, Gyg1, Mbd1, Gpx3, Sult1e1, Hddc3,
Gda, H3c14, Dmgdh, Ugt2b37, Cib3, Cdh1, Cyp2b13, Egr2, Lect2, Ptp4a1, Pou2af2, Lcn2, Ncf4, Tlr2, Cybb, Cyp2d12, Ddit4, Gca, Rcan1, Tchh, Dnajb9, Mlkl, Obp2a, Krt18, Hspa8,
Morc4, Mt2, Cxcl1, Mki67, Ttc39a, Abhd1, Hspa1a, Rbm45, Sybu, S100a11, Slc34a2, Casp12, Spp1, LOC100504837, Gsta2, Mmp12, Neb, AI132709, Arrdc2, Steap4, Bmp4, Slc16a7, Cenpm, BC021614, Lrtm2,
Npdc1, Gna14, Tifa, Omd, Agxt2, Chac1, Mogat2, Cyb561, Mbnl3, Casp4, Cd36, Gpc1, D1Ertd448e, Atp10d, Cyp3a41b, Tmem176a, Cyp4f16, Grem2, Adora1, Tppp, Ren1, Them7, Abcg8, Dnajb1, Ccl2,
Atf3, H2ac23, Gpx7, Anxa2, Golm1, Vsig10, Dynlt2b, Col27a1, Ifi27l2b, LOC624295, Slc39a2, Dnph1, Coq8b, 2610005L07Rik, Gsta1, Tgm1, Ptgds, Tubgcp2, Zfp9, Siral2, S100g, Megf9, Cpeb1, Lyplal1, Hspa1b,
Caprin2, Pm20d1, Slc13a4, Amd1, Ly6c1, Tmem184a, Fgl2, Afp, Gm3579, Parp16, D17H6S56E-5, Nfe2, Serpina5, Sntg2, Supt16, Aldh1b1, Eppk1, Ccnb2, Cdkn1a, 1700061I17Rik, Tceal8, Zbp1, Odc1, Ces2b, Sulf2,
Ifrd1, Apoa4, Smoc2, Slc17a3, Cidec, Fmo3, Zmat1, Hmox1, Nnmt, Ca2, Rarres1, Ildr2, Mterf2, Pik3r1, Chid1, Enpp2, Dbp, Spink1, Ctse, Blnk, Slc51b, Tinag, Krt23, Ubd, Ficd,
Saa4, Creld2, Saa1, Saa3, Lrtm1, Cyp2a5, Slc16a5, Cox6b2, Igsf23, Prss8, Cptp, Ces2c, LOC102635290, Eif4e3, Acot11, Abcb1a, Nabp1, Krt8, Fndc10, Fmn2, Cxcl14, Nampt, Dyrk3, P4ha1, H3c15

Down-regulated or lower (249):
Igfbp1, Gm2788, 6430706D22Rik, Cyp2c38, Glo1, Klk1b4, 5430404G13Rik, Epha2, Zfand4, Pbld2, Leap2, Raet1a, Plin5, Dclk3, Nr4a1, 3110045C21Rik, Shroom1, Dct, Tcp11l2, 9630019E01Rik, Hacl1, Anp32a, Tmem254, Afg2b, Aqp8,
Ppp1r3g, Nlrp12, Lyve1, Bcl6, Dapk1, S1pr1, 4833420G17Rik, Irs1, Clec2h, Cyp4a10, Mindy2, Slco1a1, Akr1c19, Ppp1r3c, Pdk4, Gstm6, Reck, Fam120aos, Fahd1, Arf5, Slc25a47, G6pc1, 4833411C07Rik, Exph5, Rfx4,
Cyp2c29, Gas1, Dlg3, Armcx3, Serpinb1a, Nrn1, Il1b, Tedc2, 2010315B03Rik, Marco, Pex39, Carmil1, Sdr9c7, C730036E19Rik, Serpine2, Tiam2, Nr0b2, Lnx2, Mn1, Pltp, Pgrmc2, D18ERTD232E, Lrfn3, Fam25a, Abcb11,
Ces1f, GM3601, Atoh8, Cadps2, Prox1os, Enpp3, Perp, Angptl4, AW987390, Defb1, Dyrk2, Uqcr10, Mfhas1, Rnd1, 3110005L24Rik, Slc19a2, Moxd1, Slc45a3, Dpy19l3, Bmal1, 1700066M21Rik, Vegfb, Cyp4a14, Cyp2c37, D130043K22Rik,
Zfp386, Tle1, Clec2d, Tmie, Amacr, Me1, Mbl2, Glb1, Rgs16, Nfil3, Nanp, Ces1e, Gramd4, Gdf15, Cyp2r1, Ccl27b, Ppbp, Hsdl2, Tgds, Fasn, Cyp26a1, Gm5817, G0s2, Klf11, Ccnf,
As3mt, Ugt3a1, Iglc3, Fos, Ca3, Atf5, Tmem267, Gm17753, Lgals4, Gas5, Csad, Proca1, Tnfaip8l1, Tent5a, Cenpl, Sult2a8, Tars1, Scd1, Serpina6, Cd59a, Dusp1, Ttc39c, Mat1a, Snhg6, Tat,
Irf2bp2, Cnpy4, Cnksr3, Ide, Gm19696, Hspb6, Adh6-ps1, Elovl3, Glt28d2, Tmem98, Nqo2, H2az1, Uqcc5, Gm20319, Hsd3b5, Avpr1a, 4633401B06Rik, Zfp707, Rnf125, Nid2, Grb7, Ppm1b, Bco2, Lrit2, Jun,
Trhde, Cimip3, Tff3, Abcd2, Atm, LOC100504949, 1110020A21Rik, Dlat, Zfp36, Dhdh, Fabp5, Lrit1, Paqr9, Retsat, Depp1, Fmnl2, Slc35g1, 4833423F13Rik, AI661453, Mapk15, Elovl2, Tyw5, Epc2, Cd9, Cyp2j9,
Snord104, C1galt1, Arhgap6, Bik, Gdf10, Adi1, Cbs, Cela1, Sugct, Etnppl, Hao1, Cpeb2, Nipal1, Rpl17, Bmp2, Ccng2, Cnmd, Cry1, Acot1, Pklr, Rhpn2, Efna1, Mup3, Ccl27al, Pigx,
Kyat1, D9Wsu90e, LOC74457, Qpct, Slc3a1, Id4, Ypel2, Camk1d, Rgs1, 1700012D01Rik, Ndrg1, Celsr1, Eml3, Aldh3a2, Enpp1, Egr1, Plekhb1, Dnase2a, Trub1, Zfp395, Zfas1, Cyp2d13, Snhg8, 4932439E07Rik

Study: GSE63027
